Set: Moxifloxacin
Species: Homo sapiens
Database: Enrichr library LINCS L1000 Chem Pert Consensus Sigs
Set type: genes differentially expressed after treatment with a drug or compound
Resource: https://maayanlab.cloud/sigcom-lincs/#/Download

Up-regulated or higher (248):
TNC, RIN2, GBP1, AMIGO2, PFN2, DLAT, CCT2, ZNF239, MEF2C, RNH1, BCHE, ZW10, SRM, ASRGL1, WDR12, EIF5A, C1QBP, PPP1R1A, MRPL3, INTS3, DMBT1, CNN3, COL6A3, U2SURP, NDUFAF4,
UCHL1, RXYLT1, NEFH, SHCBP1, OGN, DNM1L, MRPL12, PSMA3, NAAA, PPARG, DDX21, PFAS, ACD, MYCBP, WDR74, CXCL9, RBM47, MTMR2, DNAJA1, KRT18, CHMP6, NOLC1, XRCC5, ENPP1, PSMA1,
CCT6A, HIGD1A, PTS, CACYBP, PLAAT3, B4GAT1, MAOA, SPARCL1, RPP40, PSMC3, GNG11, ARHGAP29, SNRPB2, CSE1L, NCAPD3, LTBP3, UCHL3, CKB, DBN1, EPHB2, SIDT2, MCM2, HNRNPM, COBLL1, PDLIM4,
COL6A1, HSPE1, MRPS2, MYBPC1, MRPL15, CA2, LDHA, GRPEL1, TIMM8B, ODC1, SNX5, EPCAM, HELLS, PLOD2, PSMD6, BOP1, ASPH, TM4SF1, ITM2A, WDR3, FGL2, POLR3K, SFPQ, ILF2, PAK1IP1,
PSRC1, ISG15, CCL8, ZNF232, KRT8, PAEP, TSR1, BAG2, LSM3, ATIC, RPS4Y1, SELENOT, BANF1, STIP1, NUDT9, RUFY3, MX1, RIOX2, HAT1, LSM5, PLA2G2A, TIMM22, IRF8, CXCL13, NOP56,
KCTD12, PAICS, LYRM4, HMGA2, CD200, CST3, RANBP1, BST2, IFRD2, TRMT112, COL15A1, PPP1R14B, HSPA8, HHEX, MRPS35, LOXL1, G0S2, FEN1, TBX3, MRPL20, PTGER3, BAD, LYN, ALDH1A3, RUVBL1,
RFC3, ANXA5, YAP1, GRB14, CD93, PDPK1, CXCL10, HSPH1, CCDC86, PSMD1, CBR3, C1QTNF3, PSMD14, PTGES3, RDX, COL6A2, TMX2, NME1, DIO2, THBS4, SNRPE, TGFB3, CCNE2, IGF1, MCM5,
AGPAT5, TFAM, MLLT11, SRPRB, CCL19, LPAR6, GINS1, HSP90AA1, CDC45, LYZ, RRP7A, HSPA1A, GPX3, ZWINT, DNAJA3, TSPAN4, PALMD, MGP, IDH3B, SNRPG, CPE, SNRPD1, STEAP1, CHORDC1, AKR1C2,
NDUFAB1, S100B, SNRPB, TCP1, POSTN, MRTO4, WWTR1, PNO1, PCNA, SDF2L1, ATAD2, HSPD1, MDK, CCND1, CILP, MCM10, NUTF2, NXT1, TSEN2, DEFB1, GLRX2, EXOSC4, DPT, AKR1C1, ABCB6,
CADM1, XRCC6, PCK1, ATP6V1D, IL6ST, LANCL2, DDX56, RAN, RRP12, SLC19A1, DMD, SETMAR, SLC25A6, COPS4, RSAD2, CDCA4, ESF1, CDC20, AURKA, RCN2, PEG3, FN1, NFIB

Down-regulated or lower (245):
ABLIM1, ACSL1, ADARB1, ADD3, ADGRE5, ADIPOR1, ADIPOR2, ADM, ALCAM, ALDH3B1, ALDOB, ALOX5AP, AQP3, AQP9, ASNS, ASS1, ATF3, ATF4, ATP10B, ATP5IF1, BASP1, BEX1, BGN, BHLHE41, BLVRB,
BTG1, C2CD5, CALB1, CAST, CCL20, CD44, CD46, CD52, CD9, CDC42EP3, CDK14, CDK19, CDKN1A, CDKN1B, CEACAM5, CEACAM6, CEBPB, CEMIP, CFB, CHAC1, CHI3L1, CLCA2, CLIC5, CLIP2, CPA3,
CRABP2, CRISP3, CRYBG1, CST7, CSTA, CSTB, CTSD, CXCL1, CXCL12, CXCL2, CXCL5, CXCL8, CXCR4, CYFIP2, CYP1B1, CYP4B1, DACH1, DDIT4, DHRS2, DHX40, DNAJC6, DPYSL2, DSG3, E2F2, ECM1,
EHD3, EIF1, EIF2AK1, ELF3, ENO2, ETHE1, FABP7, FAM117A, FAR2, FDPS, FLOT2, FOLR1, GABRP, GADD45A, GLUL, GNA15, GNAS, GOLGA8H, GPC4, GPRC5A, GRIA2, GSTA1, HDAC9, HMG20B, HMGCR,
HMGCS1, HMOX1, HSPA2, IDI1, IER5, IGFBP2, IGFBP3, IL32, INSIG1, IRF6, IRS2, ITGA8, KRT13, KRT15, LCK, LCN2, LGALS4, LGR5, LPIN1, LSS, LTBP1, LTF, MAP7, MAPKAPK2, MED13,
MEIS1, MID1IP1, MKRN1, MSMO1, MXI1, MYB, NDRG1, NEDD9, NFASC, NFKBIA, NKG7, NMRK1, NOTCH1, NPTX2, OLFML2A, OPTN, ORAI3, PAQR6, PARP6, PCK2, PDZD8, PDZK1IP1, PI3, PIP5K1B, PLA2G4C,
PLAC8, PLCB1, PLPP2, PNMA2, PPBP, PPM1H, PRAF2, PRG2, PRKCQ, PRTN3, PRUNE2, PSAT1, PTGDS, PYCARD, RAB5B, RABAC1, RAP2A, RARRES1, RASGRP1, RCAN1, RETREG3, RHOB, RND3, RNF10, RNF187,
RPL39L, RPS6KA2, RRAGD, RTN2, S100A12, S100A7, S100A8, S100A9, S100P, SCD, SEL1L3, SEMA5A, SERPINA5, SERPINB1, SHB, SIPA1L1, SLC1A4, SLC1A5, SLC25A4, SLC2A10, SLC2A3, SLC2A5, SLC30A1, SLC39A8, SLPI,
SNAP25, SORBS2, SPG11, SPOCK2, SPP1, SPRR3, SQLE, SRD5A1, SSR4, ST6GALNAC2, STC2, STK26, STK38L, STMN2, SUN1, SYT1, TARBP1, TCF12, TCN1, TIPARP, TLE5, TMEM176A, TNFAIP3, TOB1, TPSAB1,
TPSB2, TRAF5, TRIB3, TRIM16, TRIM2, TRIM29, TSC22D1, TSC22D3, TXNIP, VAT1, VEGFA, WASHC4, WDTC1, WIPI1, WNK1, XYLT1, YPEL5, ZFP36L2, ZNF395, ZYX
